# dextromethorphan

Organism: Homo sapiens
Source: DSigDB
Evidence: expression signature from Connectivity Map microarrays

Up in MCF7 cells (1):
IFI6

Up in PC3 cells (1):
HERPUD1
